# CPC019 HCC515 6H-BRD-K17953061-10.0

Organism: Homo sapiens
Source: Enrichr library LINCS L1000 Chem Pert
Set type: genes differentially expressed after treatment with a drug or compound
Resource: https://clue.io/

Up-regulated or higher (88):
APOBEC3B, RANBP9, ID4, HUS1, NOS2, TANK, AGRN, AKAP13, CFAP68, ITGB4, ID3, CYP1A2, GFUS, WSB1, RIPOR1, NPAS2, EI24, ZNF816, MSX1, EDA, ITGA2B, ITPR1, HAVCR1, LRP3, DECR2,
AP2B1, MAGI1, IFT122, IPPK, TG, CCNB1, ATG13, COPS7B, KIAA0509, NR4A3, ATN1, BBIP1, LHCGR, NR0B2, XK, AGER, GRB7, NR0B1, RBCK1, ANXA2P1, DTX2, COCH, CXCR5, IDH3A, IL13RA1,
INF2, ATP6V0A1, DGCR6L, GCLC, PPP2R5D, FKBP1A, NOX1, TGFB2, P2RY14, ANXA2P2, DPT, HUNK, GPR85, IL16, RPAIN, FBXL8, CRY2, COPZ1, ING1, MLN, TCP11L1, DOCK6, DTNA, HTR3A, ANGEL2,
CDH6, MEAK7, NOTCH2, PARM1, POU5F1P4, CTSZ, CDK10, PREP, KCND3, CYP2E1, IDH3G, APOBEC3A, P2RY2

Down-regulated or lower (171):
ABCA5 ABCA6 ABCF1 ABLIM1 ADAMTS7 ADCY2 ADH5 AGAP2 AGRP AKAP13 ALOX12 ALX3 ALX4 AMACR ANGPTL2 ANO1 ANO10 ANO2 ANXA5 AOC4P AP1M2 AP2S1 APOM AQP3 ARHGAP25
ARMCX6 ARSB ASIC2 ASMT ATG9A ATP2C1 ATXN7L1 AUH AURKA BBS9 BHLHE40 BLTP2 BNIP3L CA4 CACNA1I CALM1 CALU CAMK1G CARMIL1 CASKIN2 CASP3 CCKBR CCN2 CCR9 CCT8
CD5 CD59 CD63 CD69 CDC123 CDV3 CENPC CENPM CEP135 CLDN9 CLINT1 COPS7A CPSF1 CREB3L1 CREBBP CREBZF CSH1 CSNK2A1 CSTF1 CTF1 CYP27B1 CYTH1 DAG1 DAXX DCLK2
DMAC2L DNAJB4 DNAL4 DPYSL3 ECH1 EDA EED EGFR EIF2B1 EML3 EPO ESR1 ESS2 FAM149B1 FAM50A FASN FGFR2 FKBP4 FLNB FLOT1 FOXC2 FOXO1 FZD8 GALNS GAPDH
GATA3 GHITM GINS3 GIP GJB1 GNA12 GRIN1 HADHB HAND2 HDAC6 HEBP1 HEG1 HERC6 HFE HLA-C HLF HLTF HROB HSD17B11 INPP1 JMJD6 KHDC4 KIF14 KIF5C KLF9
LIPA MNAT1 NMT1 OXA1L PCM1 PLAAT1 PLXNA1 POLR1HASP PPIL2 PSMD2 PTK2B REX1BD RFX1 RPN1 SGCB SH3BP5 SLC22A1 SLC25A14 SLC25A46 SLC35A1 SMNDC1 SOX11 SQOR STAT5B TIMP2
TP53BP1 TRAK2 USP14 ZBTB35 ZNF586 ZNF783 ZNF79 ZNF839 ZNF84 ZNF93 ZNHIT1 ZNHIT3 ZNHIT6 ZNRF4 ZP2 ZPBP ZRSR2 ZSCAN12 ZSCAN16 ZYX ZZEF1
